CAT6 experiment 222
Homo sapiens, LncRNA2Target, expression changes after lncRNA knockdown or overexpression

Genes that go up (38):
- ACTBP7 (ACTB pseudogene 7)
- ANKRD1 (ankyrin repeat domain 1)
- DIRC3 (disrupted in renal carcinoma 3)
- DPPA2P3 (developmental pluripotency associated 2 pseudogene 3)
- EEF1B2P7 (eukaryotic translation elongation factor 1 beta 2 pseudogene 7)
- EFNB3 (ephrin B3)
- EXOSC3P1 (exosome component 3 pseudogene 1)
- FIP1L1 (factor interacting with PAPOLA and CPSF1)
- GEMIN7 (gem nuclear organelle associated protein 7)
- HNRNPA1P62 (heterogeneous nuclear ribonucleoprotein A1 pseudogene 62)
- HNRNPCL1 (heterogeneous nuclear ribonucleoprotein C like 1)
- KIF26B (kinesin family member 26B)
- LARP6 (La ribonucleoprotein 6, translational regulator)
- LMO3 (LIM domain only 3)
- MACROD2-IT1 (MACROD2 intronic transcript 1)
- MIR5689HG (MIR5689 host gene)
- MLC1 (modulator of VRAC current 1)
- NCBP2AS2 (NCBP2 antisense 2 (head to head))
- NDUFAF2 (NADH:ubiquinone oxidoreductase complex assembly factor 2)
- NPM1P31 (nucleophosmin 1 pseudogene 31)
- POLR2H (RNA polymerase II, I and III subunit H)
- PSME1 (proteasome activator subunit 1)
- RN7SL745P (RNA, 7SL, cytoplasmic 745, pseudogene)
- RPL10AP2 (ribosomal protein L10a pseudogene 2)
- RPL34P1 (ribosomal protein L34 pseudogene 1)
- RPL35AP35 (ribosomal protein L35a pseudogene 35)
- RPS27AP19 (RPS27A pseudogene 19)
- RPS3AP47 (RPS3A pseudogene 47)
- SLC22A31 (solute carrier family 22 member 31)
- SLC44A5 (solute carrier family 44 member 5)
- SOD2 (superoxide dismutase 2)
- TIGIT (T cell immunoreceptor with Ig and ITIM domains)
- TMEM50A (transmembrane protein 50A)
- TRIM9 (tripartite motif containing 9)
- UBE2E1-AS1 (UBE2E1 antisense RNA 1)
- UGT1A6 (UDP glucuronosyltransferase family 1 member A6)
- UPK1A-AS1 (UPK1A antisense RNA 1)
- YTHDF2P1 (YTH domain family member 2 pseudogene 1)

Genes that go down (745):
ABCD2, ABI3, ABRA, ACTBP6, ACTG1P23, ACTL7B, ADAMTS12, ADARB2-AS1, ADGRL3-AS1, AFF2, AGTR1, AGXT2, AKR1B1P7, ALG1L7P, ALG3P1, ANKRD26P4, ANKRD30BP1, ANKRD62P1-PARP4P3, ANP32BP1, ARF4P1, ARL2BPP2, ARL6IP1P3, ATF1P1, ATP10A, ATP11AUN,
ATP5PDP1, ATP6V1G1P7, BCL2L12P1, BCRP3, BEND7P1, BFSP2-AS1, BLNK, BLOC1S2P1, BMS1P19, BPIFA1, BRI3BPP1, C11orf52, C1DP5, C1orf87, C1RL-AS1, C21orf91-OT1, C2orf72, C7orf57, C8orf88, C9orf152, CACNG3, CCDC195, CCDC54, CCL3L1, CCND2,
CCNL2P1, CCR5, CCT4P2, CD24P2, CD27, CD3E, CDC42P2, CDH2, CDK13, CENPUP2, CEP15, CFAP141, CFHR5, CHCHD3P2, CHODL, CHTF8P1, CICP20, CICP7, CIMIP4, CIMIP7, CIR1P2, CKS1BP6, CLDN18, CLEC12B, CLSTN2-AS1,
CLUHP4, CLYBL-AS1, CLYBL-AS2, CNMD, COL4A2-AS2, COX6A1P3, COX6B1P7, CPA6, CRHBP, CRPPA-AS1, CRYBA4, CSNK1A1P3, CTBP2P2, CTLA4, CTNNA3, CTSE, CUL1P1, CXADRP1, CXCL5, CYCSP1, CYCSP22, CYCSP33, CYCSP43, CYP2T3P, CYP4F10P,
DAOA-AS1, DBIP2, DCAF4L2, DDX18P4, DKK4, DNAJB3P, DNM1P33, DPPA5P4, DPRX, DTX3L, DUSP15, DUSP29, DUX4L27, DUX4L34, DUXAP4, DYNLL1P4, DYNLL1P7, DYNLT5, E2F3P1, ECRG4, EIF1P7, EIF3IP1, EIF4BP1, EIF4EP5, EIF5P2,
ELOCP18, ELOVL2-AS1, ENPP7P2, ENPP7P6, EPHA5, EVC2, F5, FAM170B-AS1, FAM43B, FAM90A26, FDPSP2, FEZF2, FGFR3P1, FOLR3, FOXB1, FTCD-AS1, FTLP17, FUNDC2P4, GAPDHP19, GAPDHP26, GARIN5B, GARS1P1, GBA3, GBX1, GCNT1P4,
GJA5, GLIS3-AS1, GOLGA6L6, GPC6, GPR158, GPR17, GPR50, GPX5, GSX2, GVINP2, H2BC2P, HBD, HDGFP1, HIGD1C, HLA-DPA1, HMGB1P23, HMGB1P49, HMGB3P27, HMGB3P5, HMGN1P20, HMGN2P16, HNRNPA1P63, HNRNPA1P73, HNRNPA3P11, HNRNPDLP2,
HOTTIP, HOXB2, HSPD1P16, IFIT6P, IFITM8P, IGBP1P3, IGHA1, IGHEP2, IGLV1-50, IGLV3-15, IGSF21, IGSF22, IGSF9B, IL36RN, ILF2P2, INA, INTS6L, IQSEC3P1, KATNBL1P3, KCNC3, KCNF1, KCNJ18, KCNJ2-AS1, KCNJ8, KIF18BP1,
KLHDC8A, KLHL2P1, KLHL34, KLK12, KNCN, KNOP1P4, KRT18P46, KRT19P2, KRT6B, LAD1, LARGE-AS1, LBX1, LBX1-AS1, LCP2, LDLRAD4-AS1, LINC00322, LINC00387, LINC00399, LINC00433, LINC00487, LINC00523, LINC00563, LINC00567, LINC00606, LINC00649,
LINC00973, LINC00997, LINC01017, LINC01039, LINC01046, LINC01166, LINC01167, LINC01187, LINC01198, LINC01241, LINC01276, LINC01415, LINC01444, LINC01446, LINC01639, LINC01664, LINC01685, LINC01729, LINC01738, LINC01804, LINC01809, LINC01818, LINC01848, LINC01849, LINC01885,
LINC01984, LINC01999, LINC02000, LINC02016, LINC02017, LINC02034, LINC02147, LINC02153, LINC02189, LINC02191, LINC02213, LINC02285, LINC02290, LINC02306, LINC02309, LINC02322, LINC02325, LINC02331, LINC02342, LINC02346, LINC02357, LINC02360, LINC02371, LINC02420, LINC02446,
LINC02483, LINC02490, LINC02525, LINC02557, LINCMD1, LMLN-AS1, LOC100996401, LRATD1, LRCH1, LRRC30, LRRC34P2, LRRC37A13P, LRRC37A14P, LRRTM1, LRTM2, LY6G6F, LYPLA2P1, LYVE1, MAGEA8-AS1, MARK2P5, MARK2P6, MAS1LP1, MBL2, MCCD1P1, ME2P1,
MED28P5, MEOX2, MFRP, MGAT3-AS1, MICG, MIR107, MIR1228, MIR1262, MIR1272, MIR1285-2, MIR1293, MIR1305, MIR1322, MIR28, MIR3134, MIR3145, MIR3149, MIR3161, MIR3162, MIR3197, MIR3648-1, MIR3681HG, MIR376A1, MIR3908, MIR3909,
MIR3928, MIR3973, MIR4429, MIR4441, MIR4489, MIR4499, MIR4504, MIR4637, MIR4650-1, MIR4660, MIR4681, MIR4692, MIR4711, MIR4781, MIR4786, MIR5000, MIR5004, MIR5008, MIR500B, MIR5189, MIR544A, MIR548A2, MIR548AB, MIR548AT, MIR548H1,
MIR548N, MIR5695, MIR5696, MIR581, MIR583, MIR591, MIR597, MIR6124, MIR624, MIR627, MIR629, MIR645, MIR6509, MIR655, MIR6763, MIR6767, MIR6833, MIR6861, MIR6868, MIR6870, MIR6888, MIR6889, MIR99B, MLLT10P1, MMP2-AS1,
MRPL57P3, MT1B, MTATP6P11, MTATP6P19, MTCO1P14, MTCO1P15, MTCO1P21, MTCO1P22, MTCO1P24, MTCO1P46, MTCO2P29, MTCO3P8, MTCYBP19, MTCYBP36, MTCYBP37, MTCYBP38, MTND1P11, MTND1P6, MTND2P13, MTND2P26, MTND2P32, MTND4LP13, MTND4LP30, MTND4P1, MTND4P16,
MTND5P12, MTND5P20, MYBPC1, MYO5BP2, NANOGP10, NANOGP4, NAP1L3, NAV2-AS3, NCF4, NDP, NDUFB11P1, NDUFB4P9, NDUFB9P3, NEGR1-IT1, NF1P2, NKAIN2, NPIPA5, NUP210P2, NUP210P3, ONECUT1, OOEP, OOSP1P1, OR10AE1P, OR10J7P, OR2E1P,
OR2L5, OR2L9P, OR52E8, OR5B12, OR6C4, OR6K5P, OR7E121P, OR7E24, OR7E7P, OR7M1P, OR8B7P, OR8G2P, OR9G1, OR9Q2, OSBPL9P2, OSTCP8, OTC, OVCH2, P4HA2-AS1, PABPC1P2, PABPC1P7, PAICSP2, PAK2, PANCR, PCDHGC4,
PDGFD, PDLIM1P1, PES1P1, PFN1P11, PGAM1P1, PIGUP1, PIP5K1B, PISRT1, PKD1P1, PLA1A, PLA2G2C, PLCB1-IT1, PLCZ1, PLGLA, POM121L4P, PPIAL4G, PPIAP69, PPP1R3A, PRELID3BP1, PRR13P4, PRXL2AP2, PSMC1P10, PTGES3P5, PTP4A1P4, PTPN2P2,
PUDPP2, PYCARD-AS1, RAB25, RAD17P1, RAD21L1, RAP1BP3, RBBP4P4, RBMXL3, REG4, REP15, RFKP2, RGPD6, RN7SKP161, RN7SKP192, RN7SKP216, RN7SKP241, RN7SKP248, RN7SKP259, RN7SL101P, RN7SL138P, RN7SL148P, RN7SL152P, RN7SL184P, RN7SL250P, RN7SL251P,
RN7SL252P, RN7SL316P, RN7SL354P, RN7SL375P, RN7SL393P, RN7SL465P, RN7SL475P, RN7SL519P, RN7SL52P, RN7SL530P, RN7SL542P, RN7SL563P, RN7SL632P, RN7SL654P, RN7SL698P, RN7SL703P, RN7SL728P, RN7SL766P, RN7SL771P, RN7SL782P, RN7SL843P, RN7SL854P, RN7SL864P, RN7SL870P, RN7SL96P,
RNA5SP122, RNA5SP152, RNA5SP206, RNA5SP212, RNA5SP311, RNA5SP395, RNA5SP401, RNA5SP44, RNA5SP534, RNU1-1, RNU1-132P, RNU2-16P, RNU2-36P, RNU2-50P, RNU2-62P, RNU4-29P, RNU4-41P, RNU4-89P, RNU4-9P, RNU4ATAC11P, RNU5F-7P, RNU6-1009P, RNU6-100P, RNU6-1014P, RNU6-1045P,
RNU6-1053P, RNU6-1057P, RNU6-1086P, RNU6-10P, RNU6-1104P, RNU6-110P, RNU6-1147P, RNU6-1165P, RNU6-1170P, RNU6-1189P, RNU6-1199P, RNU6-1216P, RNU6-1224P, RNU6-1246P, RNU6-125P, RNU6-1276P, RNU6-1297P, RNU6-1321P, RNU6-1322P, RNU6-1332P, RNU6-1336P, RNU6-139P, RNU6-13P, RNU6-172P, RNU6-30P,
RNU6-322P, RNU6-331P, RNU6-335P, RNU6-435P, RNU6-43P, RNU6-47P, RNU6-481P, RNU6-495P, RNU6-512P, RNU6-534P, RNU6-560P, RNU6-580P, RNU6-62P, RNU6-647P, RNU6-64P, RNU6-670P, RNU6-697P, RNU6-701P, RNU6-708P, RNU6-72P, RNU6-742P, RNU6-757P, RNU6-769P, RNU6-786P, RNU6-789P,
RNU6-790P, RNU6-859P, RNU6-907P, RNU6-920P, RNU6-922P, RNU6-944P, RNU6-951P, RNU6-977P, RNU6-979P, RNU7-103P, RNU7-136P, RNU7-151P, RNU7-169P, RNU7-170P, RNU7-194P, RNU7-196P, RNU7-41P, RNU7-43P, RNU7-54P, RNU7-81P, RNU7-97P, RNY3P13, RNY4P28, RPEP3, RPL10P18,
RPL12P23, RPL12P43, RPL21P42, RPL22P12, RPL23AP94, RPL23P4, RPL30P1, RPL31P40, RPL34P23, RPL36AP21, RPL37P3, RPL7AP64, RPS15AP7, RPS17P11, RPS23P6, RPS26P8, RPS27AP18, RPS29P15, RPS29P29, RPS3AP30, RPS4Y2, RPSAP41, RPSAP57, RTL1, S100Z,
S1PR3, SAMSN1-AS1, SAP18P3, SCARNA4, SCGB1D2, SCGB3A1, SEC23A-AS1, SEMA6A-AS2, SHISAL2B, SI, SIGLEC8, SLC25A1P1, SLC25A38P1, SLC30A10, SLC34A1, SLC35D3, SLC40A1, SLC9A9-AS1, SLC9A9-AS2, SLFN14, SMIM12P1, SMIM21, SNORA1B, SNORA40C, SNORA70D,
SNORA70E, SNORD114-31, SNORD98, SNRPEP7, SOCS5P3, SOST, SPANXN3, SPANXN5, SPATS1, SPIN4-AS1, SPTSSB, SRGAP3-AS4, STK33P1, SULT6B1, SUMO1P1, SUMO1P2, SUMO2P18, TAGAP, TECRP2, TEKT4, TET1, TEX55, TFAMP1, THAP12P2, THSD7B,
TMEM176A, TMEM215, TMEM235, TMSB4Y, TNN, TPD52L3, TPRX1, TRAF6, TRAJ41, TRBV20OR9-2, TRBV6-6, TRBV6-8, TREML1, TRGV1, TRGV6, TRIM60P14, TRIM75, TUBB8P3, UBE2V1P5, UCP1, UMODL1-AS1, VDAC1P10, VDAC1P12, VENTXP1, VENTXP3,
VENTXP5, VGLL1, VWFP1, WFDC10A, WIZP1, WWOX-AS1, YWHAZP7, ZBTB7C-AS2, ZDHHC4P1, ZNF285BP, ZNF299P, ZNF300P1, ZNF385D, ZNF385D-AS1, ZNF506, ZNF652, ZNF663P, ZNF735, ZSCAN1, ZSWIM5P1
